CPC007 HT29 24H-wortmannin-10.0
Homo sapiens, Enrichr library LINCS L1000 Chem Pert

Set type: genes differentially expressed after treatment with a drug or compound
Resource: https://clue.io/

Up-regulated or higher (75):
- ABHD6 (abhydrolase domain containing 6, acylglycerol lipase)
- ABR (ABR activator of RhoGEF and GTPase)
- AGER (advanced glycosylation end-product specific receptor)
- AKR1C1 (aldo-keto reductase family 1 member C1)
- ALG12 (ALG12 alpha-1,6-mannosyltransferase)
- APOE (apolipoprotein E)
- ASMTL (acetylserotonin O-methyltransferase like)
- ASS1 (argininosuccinate synthase 1)
- ATP2B1 (ATPase plasma membrane Ca2+ transporting 1)
- AUP1 (AUP1 lipid droplet regulating VLDL assembly factor)
- B4GALT7 (beta-1,4-galactosyltransferase 7)
- BICD2 (BICD cargo adaptor 2)
- BLK (BLK proto-oncogene, Src family tyrosine kinase)
- BLTP2 (bridge-like lipid transfer protein family member 2)
- BMAL1 (basic helix-loop-helix ARNT like 1)
- BRD3OS (BRD3 opposite strand)
- CACYBP (calcyclin binding protein)
- CAD (carbamoyl-phosphate synthetase 2, aspartate transcarbamylase, and dihydroorotase)
- CARTPT (CART prepropeptide)
- CASP10 (caspase 10)
- CCL5 (C-C motif chemokine ligand 5)
- CDC14B (cell division cycle 14B)
- CDC25B (cell division cycle 25B)
- CDC27 (cell division cycle 27)
- CENPC (centromere protein C)
- CHN1 (chimerin 1)
- COPS8 (COP9 signalosome subunit 8)
- CTNNA1 (catenin alpha 1)
- DCSTAMP (dendrocyte expressed seven transmembrane protein)
- DDB2 (damage specific DNA binding protein 2)
- DDX19A (DEAD-box helicase 19A)
- DDX31 (DEAD-box helicase 31)
- DKK3 (dickkopf Wnt signaling pathway inhibitor 3)
- DPT (dermatopontin)
- DPY19L2P2 (DPY19L2 pseudogene 2)
- DTX2 (deltex E3 ubiquitin ligase 2)
- DYRK2 (dual specificity tyrosine phosphorylation regulated kinase 2)
- EHMT1 (euchromatic histone lysine methyltransferase 1)
- EML3 (EMAP like 3)
- ENPP1 (ectonucleotide pyrophosphatase/phosphodiesterase 1)
- EPRS1 (glutamyl-prolyl-tRNA synthetase 1)
- GART (phosphoribosylglycinamide formyltransferase, phosphoribosylglycinamide synthetase, phosphoribosylaminoimidazole synthetase)
- GRM1 (glutamate metabotropic receptor 1)
- H2BC8 (H2B clustered histone 8)
- IDUA (alpha-L-iduronidase)
- IFNW1 (interferon omega 1)
- IL27RA (interleukin 27 receptor subunit alpha)
- KAZALD1 (Kazal type serine peptidase inhibitor domain 1)
- KAZN (kazrin, periplakin interacting protein)
- KBTBD11 (kelch repeat and BTB domain containing 11)
- KCNQ2 (potassium voltage-gated channel subfamily Q member 2)
- KIAA0753 (KIAA0753)
- KLHL26 (kelch like family member 26)
- LAMB4 (laminin subunit beta 4)
- MAPRE3 (microtubule associated protein RP/EB family member 3)
- MEAK7 (MTOR associated protein MEAK7)
- NPM1 (nucleophosmin 1)
- NRG1 (neuregulin 1)
- NRIP2 (nuclear receptor interacting protein 2)
- NRIP3 (nuclear receptor interacting protein 3)
- PARP2 (poly(ADP-ribose) polymerase 2)
- PLEKHH3 (pleckstrin homology, MyTH4 and FERM domain containing H3)
- PROM1 (prominin 1)
- PTPRC (protein tyrosine phosphatase receptor type C)
- RENBP (renin binding protein)
- RGS9 (regulator of G protein signaling 9)
- TAF1D (TATA-box binding protein associated factor, RNA polymerase I subunit D)
- TCTA (T cell leukemia translocation altered)
- TMEM161A (transmembrane protein 161A)
- TMEM50A (transmembrane protein 50A)
- TRAPPC3 (trafficking protein particle complex subunit 3)
- UBR7 (ubiquitin protein ligase E3 component n-recognin 7)
- ZNF783 (zinc finger protein 783)
- ZNHIT2 (zinc finger HIT-type containing 2)
- ZWINT (ZW10 interacting kinetochore protein)

Down-regulated or lower (33):
- AASS (aminoadipate-semialdehyde synthase)
- ACSBG1 (acyl-CoA synthetase bubblegum family member 1)
- AHCYL2 (adenosylhomocysteinase like 2)
- AIMP2 (aminoacyl tRNA synthetase complex interacting multifunctional protein 2)
- ASB1 (ankyrin repeat and SOCS box containing 1)
- ATF6 (activating transcription factor 6)
- ATP5MJ (ATP synthase membrane subunit j)
- CBLB (Cbl proto-oncogene B)
- CCND3 (cyclin D3)
- CD47 (CD47 molecule)
- CDK10 (cyclin dependent kinase 10)
- CDKL5 (cyclin dependent kinase like 5)
- COL4A6 (collagen type IV alpha 6 chain)
- COL5A1 (collagen type V alpha 1 chain)
- CYP51A1 (cytochrome P450 family 51 subfamily A member 1)
- DAP (death associated protein)
- DAXX (death domain associated protein)
- DRAM1 (DNA damage regulated autophagy modulator 1)
- DRAP1 (DR1 associated protein 1)
- ECEL1 (endothelin converting enzyme like 1)
- GRID2 (glutamate ionotropic receptor delta type subunit 2)
- HMG20B (high mobility group 20B)
- HROB (homologous recombination factor with OB-fold)
- IMPG1 (interphotoreceptor matrix proteoglycan 1)
- MROH9 (maestro heat like repeat family member 9)
- OXCT1 (3-oxoacid CoA-transferase 1)
- PSMD10 (proteasome 26S subunit, non-ATPase 10)
- PSME2 (proteasome activator subunit 2)
- RPN1 (ribophorin I)
- SMAD3 (SMAD family member 3)
- STAT5B (signal transducer and activator of transcription 5B)
- TFDP1 (transcription factor Dp-1)
- TIMM17B (translocase of inner mitochondrial membrane 17B)
